Set: CPC014 NPC 24H-st4062971-10.0
Species: Homo sapiens
Database: Enrichr library LINCS L1000 Chem Pert
Set type: genes differentially expressed after treatment with a drug or compound
Resource: https://clue.io/

Up-regulated or higher (18):
ANKRA2, ATXN10, CSK, CTRB2, DYRK3, FERMT2, GAPDH, HSPG2, ITGA2B, KIF17, MLEC, MLNR, MVB12B, NEU2, PHKA1, PLIN3, RBKS, TBC1D1

Down-regulated or lower (5):
CDH4, ARHGAP25, CALM1, RITA1, HFE
